Organism: Homo sapiens
Source: Enrichr library LINCS L1000 Chem Pert
Set type: genes differentially expressed after treatment with a drug or compound
Resource: https://clue.io/

Up-regulated or higher (142):
- AASS (aminoadipate-semialdehyde synthase)
- ABCA1 (ATP binding cassette subfamily A member 1)
- ADAMTS8 (ADAM metallopeptidase with thrombospondin type 1 motif 8)
- ADH5 (alcohol dehydrogenase 5 (class III), chi polypeptide)
- AKR1C3 (aldo-keto reductase family 1 member C3)
- ALDH18A1 (aldehyde dehydrogenase 18 family member A1)
- ALDOB (aldolase, fructose-bisphosphate B)
- AMT (aminomethyltransferase)
- AMZ2 (archaelysin family metallopeptidase 2)
- ANK1 (ankyrin 1)
- ANKRA2 (ankyrin repeat family A member 2)
- ANKRD12 (ankyrin repeat domain 12)
- APOE (apolipoprotein E)
- APPBP2 (amyloid beta precursor protein binding protein 2)
- ARHGAP33 (Rho GTPase activating protein 33)
- ARHGAP35 (Rho GTPase activating protein 35)
- ARHGEF16 (Rho guanine nucleotide exchange factor 16)
- ARHGEF3 (Rho guanine nucleotide exchange factor 3)
- ARID1A (AT-rich interaction domain 1A)
- ASPH (aspartate beta-hydroxylase)
- ATP5MJ (ATP synthase membrane subunit j)
- ATP8A1 (ATPase phospholipid transporting 8A1)
- ATXN10 (ataxin 10)
- AURKA (aurora kinase A)
- AVEN (apoptosis and caspase activation inhibitor)
- B9D2 (B9 domain containing 2)
- BABAM2 (BRISC and BRCA1 A complex member 2)
- BAG4 (BAG cochaperone 4)
- BRIX1 (biogenesis of ribosomes BRX1)
- BTN2A2 (butyrophilin subfamily 2 member A2)
- C11orf71 (chromosome 11 open reading frame 71)
- CACNA1I (calcium voltage-gated channel subunit alpha1 I)
- CALM1 (calmodulin 1)
- CALU (calumenin)
- CAPN10 (calpain 10)
- CAPRIN1 (cell cycle associated protein 1)
- CASKIN2 (CASK interacting protein 2)
- CASP1 (caspase 1)
- CASP6 (caspase 6)
- CBLL1 (Cbl proto-oncogene like 1)
- CCR3 (C-C motif chemokine receptor 3)
- CD69 (CD69 molecule)
- CD81 (CD81 molecule)
- CD93 (CD93 molecule)
- CDC14A (cell division cycle 14A)
- CDC25B (cell division cycle 25B)
- CDHR1 (cadherin related family member 1)
- CDK5R1 (cyclin dependent kinase 5 regulatory subunit 1)
- CEP72 (centrosomal protein 72)
- CEP97 (centrosomal protein 97)
- CETN1 (centrin 1)
- CFLAR (CASP8 and FADD like apoptosis regulator)
- CHD8 (chromodomain helicase DNA binding protein 8)
- CLN3 (CLN3 lysosomal/endosomal transmembrane protein, battenin)
- CLOCK (clock circadian regulator)
- COPE (coat protein complex I subunit epsilon)
- CORO1A (coronin 1A)
- CPD (carboxypeptidase D)
- CREBBP (CREB binding lysine acetyltransferase)
- CREM (cAMP responsive element modulator)
- CRYZ (crystallin zeta)
- CTTN (cortactin)
- CYP4F11 (cytochrome P450 family 4 subfamily F member 11)
- DAP (death associated protein)
- DBH (dopamine beta-hydroxylase)
- DCAF11 (DDB1 and CUL4 associated factor 11)
- DICER1 (dicer 1, ribonuclease III)
- DNAH6 (dynein axonemal heavy chain 6)
- DNAJC6 (DnaJ heat shock protein family (Hsp40) member C6)
- DPYSL4 (dihydropyrimidinase like 4)
- DTL (denticleless E3 ubiquitin protein ligase adapter)
- EDDM3B (epididymal protein 3B)
- EDN2 (endothelin 2)
- EHD1 (EH domain containing 1)
- EN1 (engrailed homeobox 1)
- EP300 (EP300 lysine acetyltransferase)
- ERG (ETS transcription factor ERG)
- ERLIN1 (ER lipid raft associated 1)
- ESYT1 (extended synaptotagmin 1)
- ETAA1 (ETAA1 activator of ATR kinase)
- FAIM (Fas apoptotic inhibitory molecule)
- FLJ42627 (uncharacterized LOC645644)
- GAPDH (glyceraldehyde-3-phosphate dehydrogenase)
- GGA2 (golgi associated, gamma adaptin ear containing, ARF binding protein 2)
- GHR (growth hormone receptor)
- GRM1 (glutamate metabotropic receptor 1)
- GRN (granulin precursor)
- HBB (hemoglobin subunit beta)
- HCCS (holocytochrome c synthase)
- HIGD1B (HIG1 hypoxia inducible domain family member 1B)
- HNRNPA3 (heterogeneous nuclear ribonucleoprotein A3)
- HOMER2 (homer scaffold protein 2)
- HSP90B1 (heat shock protein 90 beta family member 1)
- HSPH1 (heat shock protein family H (Hsp110) member 1)
- HTRA1 (HtrA serine peptidase 1)
- IGHM (immunoglobulin heavy constant mu)
- IL22RA1 (interleukin 22 receptor subunit alpha 1)
- INVS (inversin)
- IQGAP1 (IQ motif containing GTPase activating protein 1)
- ISYNA1 (inositol-3-phosphate synthase 1)
- JPT2 (Jupiter microtubule associated homolog 2)
- JUN (Jun proto-oncogene, AP-1 transcription factor subunit)
- LILRB3 (leukocyte immunoglobulin like receptor B3)
- LOXL1 (lysyl oxidase like 1)
- LSM14A (LSM14A mRNA processing body assembly factor)
- MBOAT7 (membrane bound acylglycerophosphatidylinositol O-acyltransferase MBOAT7)
- MELK (maternal embryonic leucine zipper kinase)
- MEST (mesoderm specific transcript)
- MPC2 (mitochondrial pyruvate carrier 2)
- MYLK (myosin light chain kinase)
- NKAPD1 (NKAP domain containing 1)
- NOTCH1 (notch receptor 1)
- NTRK2 (neurotrophic receptor tyrosine kinase 2)
- P4HTM (prolyl 4-hydroxylase, transmembrane)
- PAX4 (paired box 4)
- PKP3 (plakophilin 3)
- PLCE1 (phospholipase C epsilon 1)
- POLD4 (DNA polymerase delta 4, accessory subunit)
- POP4 (POP4 ribonuclease P/MRP subunit)
- PPFIBP2 (PPFIB scaffold protein 2)
- PRCP (prolylcarboxypeptidase)
- PTGDR (prostaglandin D2 receptor)
- PTK2B (protein tyrosine kinase 2 beta)
- PTPN21 (protein tyrosine phosphatase non-receptor type 21)
- PTPN22 (protein tyrosine phosphatase non-receptor type 22)
- RENBP (renin binding protein)
- RHOV (ras homolog family member V)
- RNF34 (ring finger protein 34)
- RNMT (RNA guanine-7 methyltransferase)
- RPAP1 (RNA polymerase II associated protein 1)
- SLC2A6 (solute carrier family 2 member 6)
- SPAG7 (sperm associated antigen 7)
- ST8SIA3 (ST8 alpha-N-acetyl-neuraminide alpha-2,8-sialyltransferase 3)
- STIMATE (STIM activating enhancer)
- SYNGR3 (synaptogyrin 3)
- TANK (TRAF family member associated NFKB activator)
- TBKBP1 (TBK1 binding protein 1)
- TLCD3A (TLC domain containing 3A)
- TMEM258 (transmembrane protein 258)
- TPI1 (triosephosphate isomerase 1)
- ZC3H7B (zinc finger CCCH-type containing 7B)
- ZNF586 (zinc finger protein 586)

Down-regulated or lower (33):
ACSM1 GRK3 PSMG1 TAF6 KXD1 LEPR EFCAB14 COPB2 IFT74 ABHD2 CYLC1 CEP135 RASGRF1 PREPL MTCL1 KARS1 PSME2 YRDC IL1R1 DPP6 CCL17 SYPL1 DLEC1 NPAS2 KCNK15
CETN3 MAPKAPK2 DDX3X KLK13 CD80 IRF5 MVB12B EID1

Set: CPC009 VCAP 6H-BRD-K52321331-10.0
